# CRCGN014_HEPG2_24H:K05

Organism: Homo sapiens
Source: Harmonizome dataset Carcinogenome Chemical Perturbation Carcinogenicity Signatures
Set type: small molecule perturbation
Association: gene-small molecule perturbation associations by differential expression of gene following small molecule perturbation
Measurement: gene expression by L1000 assay

geldanamycin 10.0 um perturbation at 24 h in HEPG2 (Carcinogenome)

Increased expression (969):
P4HA2, H2BC21, UBQLN2, DUSP14, GNAI1, CIAO3, FOXJ3, HSPB1, CDPF1, CDK7, TIMP2, NOTCH1, FRS2, ABL1, SARAF, CYTH1, PPP1R13B, TM9SF3, LCN2, FOXO4, TNIP1, DHRS7, FBXO7, PRKCD, FAM20B,
BNIP3L, UBE2L6, BLCAP, LOC124907782, CGRRF1, KDM5A, CARMIL1, NR3C1, TP53BP2, MYO10, ANO10, H2BC12, SLC35F2, FASTKD5, BIRC2, PPP2R5E, YPEL5, TM9SF2, IKBKE, PTPN1, MS4A12, HDAC2, VAV3, ALDOC, GPER1,
EPN3, HACD3, WASF3, DDHD2, ZNF394, TMEM109, TNFSF18, MKRN1, BBX, AREL1, USP3, HMGCR, PRKRIP1, MYLIP, USP7, LRPAP1, CCDC186, CASZ1, GABARAPL2, ZNF362, FBXO11, CD22, IGF1R, RAB11FIP1, ASB7,
FLT4, ABI1, YTHDF1, TERF2IP, H1-5, TXNL4B, BEST2, INSL5, NGRN, SMIM40, CHERP, CEACAM7, CA4, TRIM56, KIF5C, CD177, SYF2, DENND2D, HUNK, CTSL, EED, IFT22, LAPTM4A, ADI1, PARP1,
KIRREL1, TMEM212, ADAMTS8, HMHB1, PTK2, ATG14, PCYOX1, NCOA3, SPTLC2, PRRG4, PRCP, PPM1A, BCL2L11, FOXB1, IMPG2, NUP153, NSDHL, TMEM59, GHR, ZSCAN2, RAP1A, EFNB1, PI3, BCAP31, GRWD1,
ATP2C1, TMCO1, TPD52L2, GPR85, PCLO, AP1G1, GUCA2B, ATP11B, NDEL1, BCL7B, RNASEL, CIRSR, ADAM10, PTPN21, RNF11, CLCA4, GLUL, TBC1D22B, PAK4, CCNA1, FOXD2, OSER1, HTR1E, CTNND1, RNASE7,
DAZAP2, SRC, TAPT1, SYN3, MSRA, NUDCD3, CWH43, RTF2, AQP8, SPACA1, RNF114, KCNA4, HOXA2, BCO1, PHAF1, ZNF16, RALB, JUP, IST1, SPRYD7, NCK2, PDIA3, MUC4, PSMD9, LYN,
VHL, MTCH1, SNX3, TAPBP, STYK1, PTMS, ETV3, CD59, AP4E1, TAF13, IGF2BP2, BCL2A1, LBR, SLITRK2, H2AC6, CFLAR, CTDSP2, TAF1, PPP2R5A, KLHL24, CACNA2D1, CABP5, DCAF6, CAPN9, SMG1,
BDH1, KAT6B, SLC35F5, TLR3, SCNN1B, TIAM1, ZAP70, MTRF1L, ANKRD11, VEZT, XPO7, SSTR2, CHMP1A, SPSB3, PIK3CA, QSER1, PLEKHM2, NIPAL3, NRXN3, F11R, SMNDC1, C5AR2, LHX6, CABP2, SDK2,
SLC25A38, WDR82, OSBPL9, DENND2B, NCK1, CAB39L, MAP1LC3B, WDR47, ETS1, SEMA3D, FMR1, UNC13A, LAMP1, MBTD1, EXD3, ZBTB7C, BCAS1, PGM5, IKZF2, CPLX3, MON1B, NUDT9, PKD2L2, SGCB, HSPA1A,
TRAPPC6A, ARL4C, ATP6V0C, ZDHHC7, H2BC14, HMG20B, ATG16L1, ITGA8, BAHD1, CLDN5, ANXA11, SNW1, GMPR, OGA, SKP1, NDUFAF5, GEMIN8, HEY1, UQCRC2, FABP2, P2RX2, CXCL2, BTC, NOX3, CDC42,
BMP3, GP6, VPS37C, SETD2, MLNR, ACVRL1, COQ8B, KCNK3, TMEM132A, GCC1, PNRC1, PURG, PRKX, NDRG3, DUOX1, P2RY10, IFT38, SPAG7, EPB41L4A, BUD23, RGPD1, UBN1, KIAA0513, PLEKHB2, MMP25,
PLD2, FRMPD4, SHB, IKZF5, TFAP2A, CCDC69, ASCL1, IQSEC2, VOPP1, GTPBP8, MAP3K11, COQ8A, CCDC106, KLHL36, MACO1, SLC11A2, MXI1, RBMS2, COTL1, ENTPD2, CTCF, CNOT8, TEX10, HHLA2, SPTA1,
MEGF8, LGALS9C, SYNPO2, MXD4, ZNF263, ATP4B, ACOT11, RNF103-CHMP3, PLA2G2F, BRINP2, SCN2B, STIMATE, LIMS2, KRT24, ANO2, MGST3, ERAP2, IFRD1, GPATCH8, ATP9A, TRPM6, ORC4, GRN, NEUROG3, KLRB1,
FAAP24, EIF4A2, SERINC1, SYNPO, USP14, PHACTR1, COL2A1, AKIRIN1, YY1, CYTH2, DLL3, CA7, CD226, THUMPD1, CDHR1, TUFT1, KLF3, B3GALT5, GRIN2A, AKAP5, P4HA1, GID8, IGF2R, CRELD2, AHDC1,
LYRM9, ATRNL1, EFCAB14, ATG5, KLK15, LAMTOR5, ACP3, ZNF345, ADCYAP1R1, KRT6A, P2RY1, OSBP, EYA3, CACNG3, HTRA1, MALT1, CD160, KHDRBS2, PDLIM1, FOXL1, RHCE, UGDH, LTB, ZKSCAN8, ZFYVE9,
RHD, TWSG1, GTF2IRD2B, CNTNAP3B, ZNG1A, SERINC5, ECD, DGKB, POU3F4, LAMA4, TCF25, DNAJC15, IFNA6, TMEM9B, LGMN, ADRA2C, SPATA17, MAP4, WIPI2, TMEM50B, BTBD7, SYPL1, SLC35A3, THSD4, MFSD6,
KTN1, CAPN1, EPCIP, PHF13, RMND5A, ATP1B1, HSD17B11, NEU2, CCNK, CRX, TSPAN3, SSTR5, H2BC3, SNAP25, ADGRF1, SCIN, CYLD, SMAD5, GLRA1, HSBP1, UBXN7, SPOCK2, TSC22D3, YY1AP1, PJA2,
ALOXE3, CLXN, RRAGC, NUMA1, USP53, SRI, IL21R, CD19, FCMR, WDR25, SLC9A2, PDE8B, PLA2G4A, SLC26A3, HAPSTR1, TMEM50A, ACTL8, CRELD1, AGER, ZNHIT1, ANXA8L1, LOC124906280, TACR1, ZBTB39, TIMM50,
POU6F2, LMAN1L, IFNAR1, DSTYK, WIF1, FUT1, ST7L, MAGI1, RB1CC1, DDIT4, NXPE4, SLC7A10, ARHGAP25, KCNAB3, COX7A2L, TEF, DNAI4, TUBA4B, CCDC144A, NRIP3, ZNF471, LYRM1, SCAI, CLDN14, BIRC7,
PRKAB2, FBRS, POU1F1, UBE2G1, GNB5, CLDN11, LALBA, MLEC, OSGIN1, RABEP2, KIAA0408, CRCT1, FAM53C, TMEM40, CNNM4, SOX2, F2RL2, YIF1B, RAG2, RIOK3, MAGI2, CHD9NB, WBP11, ABHD4, MAGIX,
PGR, CHIT1, PIK3CB, STK17B, NPDC1, KCNH6, MS4A2, CABP1, LRRC19, NHERF2, CDIP1, MED25, USP12, VAPB, AFDN, SLC6A9, NSD3, CD48, ANKRD44, THNSL1, BAD, MSMB, WDR48, HNRNPH3, ZFHX3,
POU2F1, PRDX5, FBXL7, RERE, KIAA1614, ZBP1, SNTB2, TBR1, MAPKAPK2, GRIN2B, SEMA3F, CFAP43, H1-2, BUD31, SORCS3, SPAG8, IL10RB, TMEM231, NRBP1, PACC1, NR2E3, CLIC5, PIK3IP1, FRMD4A, ZMYND8,
ERP44, POM121C, ZNF12, RANBP9, CYSLTR1, DAPP1, HBP1, ELF4, BMAL1, LMTK2, RHBDL1, HES2, CRBN, RIPK4, NELL1, ZFP64, RBP3, UBTD1, FLT3LG, GPR18, SCARF1, PHF21A, NR2F2, RNF10, MPC2,
TRAK2, RASSF8, GEMIN7, SSTR3, LSM1, OXCT1, OR7A10, FBXO22, GNG4, RYBP, OPN1SW, HOXA4, GNA11, UBE2D3, PLCH2, OR3A1, IL1B, USP22, CNPY4, RFNG, RNF125, FSTL4, BRSK2, BMPR2, CD72,
NEFH, DNAJC28, ZXDB, PGAP3, RGS20, SOD1, OSBPL2, SLC28A2, MOAP1, KCNK12, MAGEC1, STAT5B, OR51E2, CLDN8, TNFAIP3, DGKE, NPRL3, MAX, WT1, TMOD3, PGBD5, ATP6AP1, HSPA4, MMP28, SMIM29,
MYEF2, SRCAP, SELENBP1, LOC124905743, TAS2R4, OR2W1, OR2H2, PYY, IKZF4, DDX27, NOSIP, OR11A1, CCT8L2, SCN11A, BNC1, KITLG, MTMR10, SEMA4F, PIGB, ZNF780B, SERINC3, ADRA2B, CUL2, GMEB2, NCOA2,
SNX15, TNRC6B, GRIN2C, ACOXL, RHAG, NRCAM, TAB1, NRXN1, CEMP1, GSK3B, RYR2, PDIA5, TAAR5, F8, SNCB, CRB1, CDC40, NRDE2, RAI2, SECTM1, RAI1, OR3A2, CASS4, GNAO1, MSH4,
CERT1, DHX8, AVPR2, PDE12, GM2A, PLA2G3, TMEM243, GPR50, SLC2A1, CETN2, SIGLEC6, MOSPD3, SGTA, H2AC19, CAPN11, DNAJC3, CRABP1, DNAJA1, PHACTR2, DOT1L, EPS15, TIMM22, CFAP68, UBE2L3, FOXN1,
ASIC2, TESK1, VN1R1, DBF4B, HTR6, CA1, TNFRSF9, ZNF214, ARHGEF18, GREB1, TACR2, HDAC5, SPTLC3, GTF2I, KAT6A, DIRAS2, FGD2, DDOST, ILRUN, MKRN3, CACNA1C, ERO1B, KRT9, LITAF, PLP1,
RGS7, ZNF585B, ARRB1, SLC26A4, RASAL2, LPAR4, ZNF37A, TCP10L, CNTN5, ECE1, NFATC3, KLHL29, SCAP, ITGB8, MAPRE2, KRT6B, IGFBP5, SPINK5, CELSR2, GRIA1, MBTPS1, ASB8, ARL4D, ADGRD2, ZNF749,
DMTF1, RBBP7, BBC3, FAABTP, RFX3, PDE6A, CHST4, CNKSR2, STAU1, GPRIN2, TEX12, MTNR1A, HEXIM1, MAP7, LMO2, KATNA1, ATP1B2, HOXB13, AOC2, DSTN, COL17A1, TRIM11, DMTN, RAB27B, AMN,
FFAR1, BSN, COL4A6, RAVER2, KCNE1, MROH9, FEZF2, ARL6IP5, PHF24, STIM1, SLC24A1, MS4A1, PDCD1, ADCY10, GRID1, MCHR1, MAPRE1, CAV1, DOC2B, WASL, MS4A3, CDC14A, ATRN, OPRK1, DRD3,
GNL1, GZMM, SLC5A7, SLC8A1, NR5A1, FAM90A1, TIGD6, SUSD5, ALOX15B, PYGO1, ICOS, BTN3A2, PDHX, KLK11, KRT5, LRRC37A3, CCDC6, RFPL1, NFE2L1, PDIA4, MYO5A, ANO3, KLHDC8A, DRD1, SERTAD2,
BICRA, ACACA, TRIM49B, BSG, EPB42, TBC1D2B, CHD4, CCR6, RPE65, SERPINB7, ZNF674, ATXN7L3B, TRIM38, NDRG1, NDUFA5, FGF9, IDS, PRKN, TLE5, DEF8, SAMD4B, ZNF391, TRPC3, SP100, RAD21L1,
AKAP6, CYSLTR2, FBXW11, FASLG, SSTR1, SNPH, CYP2A13, IFNA2, MYO7A, GLP2R, ZKSCAN1, SEC14L4, B4GALT5, DLX6, ZNF148, RALA, DNAH9, SACK1E, FOXJ2, LOC100652777, ZNF207, IGLL1, PPP1CC, ZNF343, HCRTR1,
PTTG2, HPCA, DBT, RGS10, CCNT1, SCGB1D1, COL4A5, GJA8, VIPAS39, MDH2, TEP1, SULT4A1, ZNF157, IKZF1, ARVCF, RGS12, GBX2, KCTD7, CDK19, CDKL5, ARHGEF15, ARHGEF3, ZBTB10, FOXC2, VGLL4,
KLF13, CRYBA1, ZMYM2, MCUR1, FZD2, SEMA3E, TGOLN2, XRCC2, ENTREP2, VGLL1, RCAN3, HSPD1, INHBC, PLA2G15, KANK3, SLC12A5, GRM8, HSFX2, B3GALT2, ARMCX4, SRGAP2, RAB3B, GLRA3, RXFP3, LAPTM5,
CDK5RAP1, P3H2, OR2B2, MAP3K13, KCNG1, H2AC4, DYNC1LI2, CDKN2AIP, MARCKS, USH2A, CCL1, TMBIM1, STAT3, CCDC28A, JPH2, DCAF13, LAMB4, ATXN3, EMC3

Decreased expression (611):
TIMM9 GALE MRPL12 SLC5A6 SLC2A6 PPP2R3C NIT1 PLS1 STUB1 ZDHHC6 C2CD5 DUSP6 ASCC3 MRPS16 ANKRD10 PYCR1 CCDC86 ETFB ABCB6 CNDP2 RUVBL1 UBE3C RSU1 TCERG1 TRIB1
IER3 INTS3 TLCD3A CETN3 CDK4 ELAC2 STAMBP AMDHD2 AGL STX4 TSPAN4 SKIC2 DSG2 MYC NLRP2B CHMP4B TUBB6 SCAND1 RXYLT1 ACOD1 POLR2I IARS2 PREB PLEKHJ1 SUV39H1
PSMG1 ADO PAFAH1B3 GDF15 GOLT1B FAM216A DHX29 ITGAE DFFA COG4 IFRD2 PMS1 MAPK13 DDB2 SERPINE1 ARFIP2 HEATR1 HMGA2 CDC20 GNPDA1 MTG1 MYLK RMI1 NIPSNAP1 SLC37A4
PIK3R4 ZNF593 ICAM1 TOR1A SRRD UBE2A TCFL5 POLE2 PCK2 RPP38 GLRX SRMS THTPA RWDD2B AURKB COQ4 ZNF692 DPM2 OXLD1 DHRS4 EXO1 IBTK CDC7 ENDOG BCS1L
PUS1 CPSF4 AK6 FIBP ACY1 CCNA2 NDUFAF3 ZNF586 GEMIN6 ABCE1 ZDHHC24 GPATCH2 CCP110 CDK1 MSH5 PPY CHEK1 ORMDL2 TMEM208 ZBTB35 DNA2 IPO4 DECR1 STK25 FPGS
COA4 MPV17 AARS1 COA3 SLC25A10 PRR3 MEA1 TRAPPC12 BYSL TXLNA RELB BCCIP TOP2A RECQL MAPK9 PSRC1 PIH1D1 KHDC4 UGGT2 NCLN RBM15B TIMM10 SLC38A10 CAPRIN2 KEAP1
POLD4 MCM10 SPOUT1 ALG6 CPNE3 MTO1 TRIP13 PYROXD1 NFKBIA CDC6 RAP1GAP SPG11 GMPPB SCCPDH NOC3L S100A13 INTS13 DUS1L WDR18 NPLOC4 EZH2 TOPBP1 ENTR1 SLC25A13 PMM2
CENPX RPAP1 GALK1 BAG2 FOS BCKDK MTERF3 MYG1 TOM1L1 UQCRQ ENOPH1 PFAS ACADVL VMP1 LSM6 SLC16A6 STAP2 KIF14 ASF1B SURF2 TUBG1 MRPS7 FARSA EPRS1 NEDD4
WDR43 MRPL3 DDX11 CDK2 EMC9 VCAN ZPR1 PELO DCK ICAM2 ASPM PIGF CSTF3 KNTC1 TMEM147 PES1 TRMT13 MPHOSPH6 SNRNP40 SLC25A11 TSEN2 QTRT1 DAZAP1 FASTKD3 TRAPPC4
APBA3 CBR1 IDE NUTF2 HNRNPAB URM1 RBKS CEP55 MCTS1 SLC50A1 EXOSC8 ACADM ANKRD17 CDC37L1 METTL22 LIF CCDC90B TRMT61B CASP8AP2 AK8 FAAP100 WASHC3 NQO2 TIPIN RPA3
TDP1 FANCI DNAJC13 YARS1 PRMT3 SQSTM1 GMPPA UCHL5 AKR7A2 WDR77 MCAT MAT2A SLC39A4 POLR3K NDUFC1 U2SURP GFUS WASHC5 ETNK1 CNTRL ZMIZ1 GADD45GIP1 GPS1 PAXIP1 AKAP11
SEC23A FIS1 MAP2K2 PPP2R3B SLC2A8 FAM114A2 ARHGAP5 SRP54 PAGR1 RMDN1 DAPL1 POLG2 LCMT2 RRP9 APEH POLR2L PHYH SLC25A32 ATIC ZW10 EIF2B4 PLGRKT STK16 CUTC PCMT1
PSMD10 GATM MSRB1 FOSL1 RPS6KC1 AKAP8 MEN1 FKBP3 GPN3 NACC2 TIMM23 ARSA MAP3K20 NT5DC2 GAMT ATP5F1D KDELR3 TARS1 WDR12 VDAC1 GCDH ZFC3H1 PYCARD LAMTOR2 B3GAT3
BLM CTPS1 MYBL2 SACS UQCR10 PEPD CRISPLD2 GLOD4 MXRA5 ZNF143 CLK4 ARHGAP1 TBC1D8B TRAPPC2L LSM5 FBXL12 SLC30A9 ASCC2 LMCD1 CH25H GYS1 PEX10 HADH BOLA2B TMEM38B
CYREN PPP3CB GEMIN2 P2RY2 SUPT20H DHFR MDN1 PRKDC SPDL1 PHF11 PYGL SNF8 TRIB3 NDN NCAPG2 KHK PLAAT3 SERPINE2 BIRC5 ATAD2 GTF2H4 RPL36A AZIN2 MSANTD2 CHST2
NDUFS8 AGAP4 DSN1 POLE VKORC1 CNOT9 CDC45 NOC2L CCNL2 MTX1 TBP CENPM DNMT1 TIMM8B POLA1 FOXK2 AIMP2 FNBP4 COQ2 ASPSCR1 MTREX SLC20A1 RRP12 MRPL23 CDKN3
UBA1 TNFRSF12A CCDC92 NDUFS6 VARS1 PIPOX DENND4B MRTO4 ASL CCNB1 TBC1D31 MRPL17 BRCA1 RPRD1A ZNF189 MCM5 SNAPC1 MTX2 NARS2 TTC4 DNPH1 CAVIN3 MXRA8 IFI30 CDK9
ENOSF1 SPRY4 POP5 SLC7A9 PXMP2 THOC6 YIF1A POLR1G MTCH2 POLA2 TSC1 MAD2L1 MRPS2 MPDU1 E2F5 NINJ2 EEF2KMT RPIA LBHD1 AHR NUP88 UCHL3 ZNF200 MED13 BBS1
NUP85 MYL5 THUMPD2 DERA NT5E TNFRSF21 ENPEP IFT88 TMEM177 NUP62 NFIL3 TEX30 OIP5 HDAC6 PPIC ADAMTS5 DCPS RNF128 EGR1 SUCLA2 TP53I3 TNNC1 UBA5 TRMT2A ATP6V0A4
ST6GALNAC2 POLR2D TAF9 USP6 PRPF4 PSMB10 UFL1 ARCN1 TFB1M ACTA2 HSD17B8 LSM2 TMEM43 FUT8 FASTKD1 EIF4EBP3 FTSJ1 CAPN10 ANAPC10 TMEM267 UTP11 MUS81 PGAM4 CDT1 RFC4
TMEM185B EIF2S1 MRPS33 GTPBP6 GATB PPP1R14B CDCA3 DPAGT1 C5 AGA BORA HOOK2 FAM174C ASPN LUM RIOX2 TTI1 ABCB8 PAM16 ZNF721 HAUS7 HTRA2 SPTSSA MYBBP1A MAPK1IP1L
CCND1 MACF1 FN3KRP APPBP2 NOP2 TAF1A HGH1 GTF2A2 PDCD11 NDUFB1 PLS3 BTAF1 SYMPK NDUFAF1 JPT1 MTRR BRMS1L ACVR1 ARPC4-TTLL3 RNF25 EBNA1BP2 TMCC1 COPS7A CDC37 R3HCC1
POGK SLC35B1 TZMP1 LRRC20 MAPK12 METTL1 DTYMK RUVBL2 EEF1E1 EMC6 BAX MTTP STT3A ZNF280D FOXM1 CAAP1 ARFGAP3 NSD2 TCTN3 TPST2 ANXA5 NEK4 WDR46 DIXDC1 ZNF239
DVL1 ZWILCH PUS3 RFC5 MRPL46 MRPS17 TGDS ECT2 NDUFS7 TOGARAM1 NOP16 TMX1 NKAPD1 GEMIN4 RPL36 CARD8 NHP2 TKFC UFM1 DDX18 ASXL2 RRP15 COQ9 ARAF PTGES2
ATXN2 SERPINA2 CTAGE8 LOC128966622 SLC2A9 BRD9 NELFE LAGE3 S100PBP GLB1L GLRX2
